# Kdm4B Alternative Castration Resistant GSE130620 1

Organism: Homo sapiens
Source: Enrichr library RNAseq Automatic GEO Signatures Human
Set type: genes differentially expressed between conditions of a GEO RNA-seq study

Up-regulated or higher (250):
ABCA12, ABCG1, ABTB2, AC010970.2, ACKR3, ACP3, ACTN4, ADCY9, ADD3, ADGRG6, AGBL3, AHNAK2, AHSA1, AIDA, AIF1L, ALCAM, AMH, AMOTL1, ANKRD30BL, ANTXR1, AP000769.1, AP1B1, ARHGAP27, ARHGEF26, ARID2,
ASPH, ATP1B1, ATP2B1, ATP6V0D1, BAHCC1, BANK1, BARD1, BCHE, BROX, BTG2, C1QTNF3-AMACR, CA12, CALD1, CAMK2N1, CASTOR3P, CDK8, CHD4, CHORDC1, CLUH, COL5A2, CPNE3, CSMD1, CYB561A3, CYREN, DAPK1,
DDC, DDR1, DDX39A, DGKH, DHX36, DHX9, DIPK2B, DNAJA1, DPYSL5, DSC2, DSEL, DSG2, DYNLL1, ECHS1, EDN2, EGLN3, EIF4A1, ELF3, ENO1, ESPN, ETFB, ETV5, EVPL, EXPH5, FAM234B,
FAM47E-STBD1, FAXDC2, FBXO2, FDX1, FGF23, FLNA, FN1, FOLH1, FRY, FUS, GALNT10, GALNT3, GASK1B, GATA2, GCLC, GIGYF2, GLIS2, GLP1R, GOLIM4, GPER1, GRB10, GTF2H2C, GTF2IP4, GULP1, GUSBP1,
GUSBP9, HACL1, HERC2, HOXC13, HS6ST1, HSP90AA1, ID3, IGFBP3, IL1RN, INSIG2, INTS8, IRX3, ITPRID2, JUP, KANK2, KDM6A, KIF1A, KLHL1, KMT2C, KPNA2, LAMA3, LASP1, LLGL2, LMNB1, LNX2,
LPCAT3, LRRN1, LTN1, LUZP2, MACIR, MAFB, MAGEA4, MALL, MANEA, MAP1B, MARVELD2, MCM6, MID1, MLXIP, MME, MMP16, MTARC1, MYH10, MYLK, MYNN, NAV3, NBPF10, NBPF14, NBPF19, NBPF20,
NBPF26, NCOR2, NDUFB4, NETO1, NFAT5, NFKBIZ, NHERF1, NIPSNAP3A, NPC1, NQO1, NRP1, NT5DC2, NUP93, NWD1, OCLN, OSR2, PEG3, PGAM1, PIK3C2B, PIK3CD, PIK3R3, PKM, PLCB4, PLCG1, PLCH1,
PLEC, PLK2, POLR2L, POU2AF3, PPIA, PPIF, PPP1R10, PRAMEF14, PRAMEF8, PRDX1, PSD4, PTK2B, PTMA, PURA, RIMS1, RND3, RNF43, RP11-1023L17.1, RP11-124L9.2, RP13-177J6.1, RP13-177J6.2, RPTOR, RTN4RL1, RXRA, RYR2,
S1PR3, SBNO2, SDC1, SELENBP1, SEMA3C, SEMA6A, SEPTIN9, SERPINI1, SESN3, SH3RF1, SLC39A8, SLC44A1, SLC6A6, SLC9A7, SMAD6, SMARCA4, SPRING1, SPTAN1, SRCIN1, SSBP3, ST3GAL1, ST7, STBD1, STIP1, STXBP5L,
SYT4, SYTL2, TIMP2, TMEM140, TMEM144, TMEM184C, TMSB10, TNFRSF10D, TNRC18, TP53INP1, TUBA1B, TUBA1C, TUBA4A, TUBB, TUBB4B, TULP4, UBAP2L, UBR5, USP54, WDFY3, WDR3, WDR91, WNK3, ZIC2, ZNF462

Down-regulated or lower (249):
AARS1 ABCC4 ABHD2 ACADVL ACSL3 ADM2 ADRA2A AFF3 AL589743.1 ALDH1A3 ALPK1 ANKH AP2B1 APMAP ARFGAP3 ARFGEF3 ARG2 ARHGAP26 ARHGEF2 ARSG ASNS ATF3 ATF6 ATP2C2 ATP8B1
ATXN1 AZGP1 B4GALT1 BEST1 BEX2 BHLHA15 BMPR1B C19orf48P C1orf116 C1orf21 CALU CAPN5 CBX4 CCPG1 CDC42BPA CDK2AP2 CDYL2 CEBPB CEBPG CENPN CENPU CHRNA2 CLDN12 CLDN7 CLGN
CLIC4 COG5 COPG1 CPE CPEB3 CREB3L2 CREB3L4 CSGALNACT1 CTH DEGS1 DHCR24 DNAJC10 DUSP4 DUXAP9 EDEM3 EFCAB12 EHF EIF1 EIF4EBP1 ELK4 ELOVL5 ELOVL7 ENTPD5 EPHX2 ERGIC1
ERN1 ERRFI1 ESRP1 ESYT1 F2RL1 F5 FAR2P1 FAR2P2 FAR2P4 FKBP5 FURIN FYRD1 GARS1 GCNT1 GDF15 GFPT1 GGCT GNMT GOLM1 GREB1 GTPBP2 GUCY1A1 H1-0 HEBP2 HERPUD1
HES6 HOMER2 HSP90B1 HSPA13 HYOU1 IARS1 IGF1R IQGAP3 IRF2BP2 JMY KCNMA1 KDELR2 KLK2 KLK3 KRT18 LCP1 LIFR LIMCH1 LMAN1 LPAR3 LRATD2 LRIG1 LRRC8D MAF MAP7D1
MAPK6 MARCHF5 MARS1 MBOAT2 MESP1 MIA2 MICAL1 MLPH MNMIP1 MOCOS MPC2 MPHOSPH9 MT1G MTHFD2 MYDGF NCAPD3 NDRG1 NEBL NFE2L1 NIBAN1 NKX3-1 NPPC OTULINL PABPC1L PACS1
PBRM1 PCK2 PDIA3 PDIA5 PFKFB2 PGM3 PIGH PLA2G12A PLPP5 PLPP6 PMEPA1 PPIB PTPN18 PTPRM PYCR1 RAB3B RAB6C-AS1 RABEP2 RASEF RASSF3 RCN1 RDH11 RELN RHOU RNF145
RNF187 RNF41 RPN1 RPS6KA3 SARS1 SASH1 SAT1 SEC24D SEC63 SEL1L3 SELENOP SELENOS SETBP1 SHMT2 SIPA1L2 SLC16A1 SLC1A5 SLC25A33 SLC25A36 SLC25A37 SLC31A1 SLC41A1 SLC43A1 SLC45A3 SLC6A9
SLC7A1 SLC7A11 SMIM14 SMS SNHG32 SOAT1 SOCS2 SORD SORD2P SPDEF SPIRE1 SQSTM1 SSR1 SSR2 SSR3 ST6GALNAC1 STC2 STK39 STYXL2 SYTL1 TBC1D4 TCEA1 TENM1 THBS1 TMED2
TMEM39A TMPRSS2 TPD52 TRGC1 TRIB3 TRPM4 TSC22D1 TSC22D3 TSKU TSTD1 TTC39B TUBA3D TXNIP UAP1 UBE2J1 VEGFA WARS1 XBP1 XPO5 XPOT ZBED3 ZBTB10 ZFAND1 ZG16B

Study: GSE130620
